# Anethole trithione_CHP-212

Organism: Homo sapiens
Source: Harmonizome dataset Tahoe Therapeutics Tahoe 100M Perturbation Atlas
Set type: drug perturbation
Association: gene-drug perturbation associations by differential expression of gene following drug perturbation
Measurement: gene expression by RNA-seq

Anethole trithione perturbation in CHP-212 cell line (Tahoe Therapeutics)

Increased expression (100):
FMN1 VCL TLE4 AKAP12 EXT1 NRG1 TRIO MYH9 RNF213 THSD4 COL3A1 PTPRD CEMIP RIGI PRKCA PDE3A DDX5 HNRNPA2B1 BICD1 FAM107B SLIT2 COL1A1 NPAS2 TPM1 LGR5
MACF1 SP100 ACTN1 NALF1 TRIB2 HSPA5 ANTXR1 TPST1 LRFN5 DST SMURF2 TPT1 EXOC4 HNRNPH1 PTPRK SEPTIN9 PITPNC1 STAT1 AOPEP ZSWIM6 BCAS3 KLF7 KDM3A LPP ADAMTS1
RBMS3 CTNND1 LINGO2 NRP1 DNM3 ITPRID2 ACTG1 STAT3 HNRNPU RPL23 KLHL13 PTPRE CEMIP2 TNFRSF19 THBS1 PARP14 PDZRN3 IFI16 FRMD4A LUC7L3 COL18A1 ZNF804A SLC38A2 HIVEP2 RABGEF1
PSD3 MRTFA IMMP2L MYO6 GLCCI1 PLPP1 YWHAZ LMNA TIMP3 UNC5C BPTF PCBP3 MX2 KLF6 TEAD1 NUCKS1 CCDC57 DYNC1H1 SDK1 MALT1 COL4A2 ATP2B1 VGF RAD51B TRIM24

Decreased expression (100):
- DDX1 (DEAD-box helicase 1)
- IGF2 (insulin like growth factor 2)
- GBE1 (1,4-alpha-glucan branching enzyme 1)
- GAPDH (glyceraldehyde-3-phosphate dehydrogenase)
- PCBP2 (poly(rC) binding protein 2)
- POTEF (POTE ankyrin domain family member F)
- SCN9A (sodium voltage-gated channel alpha subunit 9)
- HSP90AA1 (heat shock protein 90 alpha family class A member 1)
- GOLGA4 (golgin A4)
- CDC27 (cell division cycle 27)
- REV3L (REV3 like, DNA directed polymerase zeta catalytic subunit)
- RBPJ (recombination signal binding protein for immunoglobulin kappa J region)
- CD36 (CD36 molecule (CD36 blood group))
- HSP90AB1 (heat shock protein 90 alpha family class B member 1)
- PHLDA1 (pleckstrin homology like domain family A member 1)
- NDRG1 (N-myc downstream regulated 1)
- P4HB (prolyl 4-hydroxylase subunit beta)
- LDHB (lactate dehydrogenase B)
- UBA6 (ubiquitin like modifier activating enzyme 6)
- HELZ (helicase with zinc finger)
- PDIA3 (protein disulfide isomerase family A member 3)
- ESYT2 (extended synaptotagmin 2)
- NUFIP2 (nuclear FMR1 interacting protein 2)
- CNOT1 (CCR4-NOT transcription complex subunit 1)
- MMP2 (matrix metallopeptidase 2)
- RNF145 (ring finger protein 145)
- PCDH9 (protocadherin 9)
- CITED2 (Cbp/p300 interacting transactivator with ED-rich tail 2)
- BCLAF1 (BCL2 associated transcription factor 1)
- USP3 (ubiquitin specific peptidase 3)
- ASCC3 (activating signal cointegrator 1 complex subunit 3)
- FNBP4 (formin binding protein 4)
- PFKFB4 (6-phosphofructo-2-kinase/fructose-2,6-biphosphatase 4)
- CCNL1 (cyclin L1)
- PKM (pyruvate kinase M1/2)
- PLEKHA5 (pleckstrin homology domain containing A5)
- PTPN13 (protein tyrosine phosphatase non-receptor type 13)
- AHCTF1 (AT-hook containing transcription factor 1)
- HMGA1 (high mobility group AT-hook 1)
- GLS2 (glutaminase 2)
- PRTG (protogenin)
- DYNC2H1 (dynein cytoplasmic 2 heavy chain 1)
- PPIG (peptidylprolyl isomerase G)
- SRP54 (signal recognition particle 54)
- PPM1D (protein phosphatase, Mg2+/Mn2+ dependent 1D)
- CDK19 (cyclin dependent kinase 19)
- LRRC58 (leucine rich repeat containing 58)
- FOXO1 (forkhead box O1)
- CDH10 (cadherin 10)
- TOP2A (DNA topoisomerase II alpha)
- SETD5 (SET domain containing 5)
- MEIS2 (Meis homeobox 2)
- SOX9 (SRY-box transcription factor 9)
- ANGPT1 (angiopoietin 1)
- SCD (stearoyl-CoA desaturase)
- ADGRB3 (adhesion G protein-coupled receptor B3)
- B3GALT1 (beta-1,3-galactosyltransferase 1)
- ARID2 (AT-rich interaction domain 2)
- UBE3A (ubiquitin protein ligase E3A)
- NUP58 (nucleoporin 58)
- TCERG1 (transcription elongation regulator 1)
- AKAP9 (A-kinase anchoring protein 9)
- PHIP (PHIP subunit of CUL4-Ring ligase complex)
- DYM (dymeclin)
- SCFD2 (sec1 family domain containing 2)
- TMEM165 (transmembrane protein 165)
- RNASEH2A (ribonuclease H2 subunit A)
- SEC62 (SEC62 preprotein translocation factor)
- TENT5A (terminal nucleotidyltransferase 5A)
- NOP58 (NOP58 ribonucleoprotein)
- ARRDC3 (arrestin domain containing 3)
- RAB3GAP1 (RAB3 GTPase activating protein catalytic subunit 1)
- ELP2 (elongator acetyltransferase complex subunit 2)
- SDHA (succinate dehydrogenase complex flavoprotein subunit A)
- CDON (cell adhesion associated, oncogene regulated)
- UBXN7 (UBX domain protein 7)
- CADM2 (cell adhesion molecule 2)
- MORF4L2 (mortality factor 4 like 2)
- TIMP2 (TIMP metallopeptidase inhibitor 2)
- SLC6A4 (solute carrier family 6 member 4)
- INSIG2 (insulin induced gene 2)
- UFM1 (ubiquitin fold modifier 1)
- WDR45B (WD repeat domain 45B)
- RTN4 (reticulon 4)
- PIAS1 (protein inhibitor of activated STAT 1)
- IARS2 (isoleucyl-tRNA synthetase 2, mitochondrial)
- CRH (corticotropin releasing hormone)
- PGAP1 (post-GPI attachment to proteins inositol deacylase 1)
- RFX7 (regulatory factor X7)
- HMGB2 (high mobility group box 2)
- FTH1 (ferritin heavy chain 1)
- FHIP2A (FHF complex subunit HOOK interacting protein 2A)
- ZNF654 (zinc finger protein 654)
- RBM26 (RNA binding motif protein 26)
- ANP32B (acidic nuclear phosphoprotein 32 family member B)
- EPHA3 (EPH receptor A3)
- MAP1B (microtubule associated protein 1B)
- MBNL2 (muscleblind like splicing regulator 2)
- PACS1 (phosphofurin acidic cluster sorting protein 1)
- WIPI2 (WD repeat domain, phosphoinositide interacting 2)
